BRD-K01612348_-666_A375_6.0_h_10.0_um
Homo sapiens, Harmonizome dataset LINCS L1000 CMAP Signatures of Differentially Expressed Genes for Small Molecules

Set type: small molecule perturbation
Association: gene-small molecule associations by differential expression of gene following small molecule perturbation
Measurement: gene expression by L1000 assay

Increased expression (16):
LMO3, CRABP2, COMT, IL13RA1, SNX13, XIST, CIAO3, TPSAB1, MKNK1, PPP1R3C, CALM3, RAI14, ADIRF, FGFR2, SULF1, 1060P11.3

Decreased expression (10):
- CHPT1 (choline phosphotransferase 1)
- CRYAB (crystallin alpha B)
- ID1 (inhibitor of DNA binding 1)
- IMPA2 (inositol monophosphatase 2)
- JPT1 (Jupiter microtubule associated homolog 1)
- LEF1 (lymphoid enhancer binding factor 1)
- PLAAT3 (phospholipase A and acyltransferase 3)
- RBP1 (retinol binding protein 1)
- RPS4Y1 (ribosomal protein S4 Y-linked 1)
- TFF1 (trefoil factor 1)
